Gene set: Hhex Enable Prc2-Mediated Cdkn2A GSE74018 1
Species: Mus musculus
Database: Enrichr library RNAseq Automatic GEO Signatures Mouse
Study: GSE74018
Set type: genes differentially expressed between conditions of a GEO RNA-seq study

Up-regulated or higher (249):
1700020L24Rik, 4930523C07Rik, Aagab, AC182748.2, Acer3, Acp5, Adamts2, Adgre5, Adgrl4, Ap1s2, Arhgef18, Arl4c, Armc7, Arrb1, Arsb, Atf7, Atf7ip, Atg14, Atp10d, Atxn7l1, Atxn7l3b, AW554918, B230219D22Rik, B3galt5, Babam2,
Bcl3, Bcl6, Bex6, Bicral, Brd3, Btnl9, C1qtnf12, C1rl, Camkk1, Casz1, Cbx8, Ccng2, Cdc42ep3, Cdk5r1, Cdkn2aip, Cds1, Cep85, Chd6, Chil3, Chil4, Chst15, Cirbp, Clec12a, Clec2d, Cnnm3,
Cracr2b, Csf1r, Csf3r, Csgalnact2, Csnk1e, Ctdsp1, Ctdsp2, Cux1, Cxcr4, Cyb561d1, Cyp39a1, Cyp4v3, Daglb, Dgkd, Dhrs3, Disc1, Dlg2, Dstyk, Dynlt1c, Dynlt2b, Dynlt5, Ednra, Efcc1, Epm2a, Eps8l1,
Evi2, Extl3, Fam193a, Fbp1, Flt3, Fmnl2, Foxj2, Galnt10, Glul, Gm26992, Gm45062, Gm5174, Gpr157, Gpr171, Grcc10, Grk3, H2-T23, H2az2, Hcst, Heca, Hivep3, Hmgn1, Hycc2, Id2, Ids,
Igha, Igkc, Il6ra, Irf1, Itpkb, Jrkl, Kash5, Kcnip3, Kcnk12, Kdm6a, Khk, Klf10, Klf11, Klf13, Klhl24, Lcorl, Ldhb, Ldlrad3, Lrig2, Lrp1, Lyst, Mafb, Map3k1, Map3k3, Map3k5,
Mapk8, Mideas, Mier3, Mndal, Mok, Mpeg1, Mras, Ms4a6b, Ms4a6c, Nat8l, Ncam1, Ndrg1, Nectin4, Neurl1b, Nfya, Npy, Nr2c2, Nr3c1, Nrg4, Nrm, Nsd3, Nuak2, Oaz2, Ogfrl1, Olfm1,
Otud1, Palm, Pcif1, Pdgfa, Pdik1l, Pdk2, Pdlim4, Pdpr, Phc1, Phf24, Phka2, Phyh, Pias3, Plac8, Plcb1, Pot1b, Mbp, Prkar1b, Psmb9, Ptger2, Ptgfrn, Ptms, Ptpdc1, Ptpn22, Rab7b,
Rabgap1l, Rbmx, Rdm1, Retreg2, Rgs10, Rgs14, Rgs2, Rgs9bp, Rin3, Rnd1, Rnf144a, Rnf144b, Rnf38, Rps6ka5, S1pr5, Scnn1a, Sgip1, Sh2d3c, Sik1, Sin3a, Slc15a4, Slc26a8, Slc34a1, Slc9a9, Smad3,
Smarcal1, Smim5, Smtn, Smurf2, Snrk, Snx29, Sowahc, Spag9, Spin1, Srgap3, St3gal1, Stat5b, Stk-ps2, Strc, Tagap, Tm7sf3, Tmc4, Tmco4, Tmem219, Tmem65, Tnrc6c, Tns3, Tram2, Trf, Trim12a,
Trim43c, Trim5, Tsc22d3, Tusc1, Usf2, Vamp1, Vav3, Vezf1, Vsig10l, Xylt1, Zbtb16, Zbtb26, Zcwpw1, Zeb2, Zfp316, Zfp397, Zfp422, Zfp715, Zfp740, Zfp783, Zfp866, Zfp87, Zkscan4, Zkscan8

Down-regulated or lower (250):
Txnl1, Pkp4, Nckap5l, Ormdl2, Snx5, Abce1, Lss, Timm23, Wdr43, Plekha7, Sec24d, Tnf, Ssr2, Manf, Nsun2, Nedd4, Galk1, Cdv3, Acaca, Wdr75, Pter, Cars1, Fasn, Ndufs1, Uck2,
Septin11, Zfp57, Sec24a, Tln2, Gtf2h1, Hspa9, Slc39a6, Rhoq, Snx2, Mrpl48-ps, Gspt1, Nop16, Ergic1, Kdm5d, Bms1, Dcun1d5, Srxn1, Mcm3ap, Pparg, Bud31, Atp5mc3, Aldh18a1, Afp, Jund, C1qbp,
Dab2, Chsy1, Eif1a, Ell2, Nploc4, Gvin-ps3, Gde1, Sdf2l1, Arhgap21, Dock3, Hpgd, Hspd1, Cacybp, Pitrm1, Tgm1, Rps13-ps1, Nudcd2, Sqle, Cct8, Nupr1, Fdps, Tm7sf2, Txnrd1, Pmpca, Sfxn1,
Eif4g1, Ddx3y, Lrp12, Heatr3, Cdk18, Ints2, Xpot, Idh3a, Dus1l, Ppp2r5b, Sacs, Bmp2k, Morf4l2, Prmt6, Ripk3, Selenom, Stard4, Cyb5b, Ebpl, Agpat3, Psmd5, Ppa1, Snai3, Rnf145, Eif2s1,
Hspa4, Tfrc, B4galt5, Ncbp2, Ldlr, GM20390, Gstm2, Dag1, Cct3, Mrpl41, Uso1, Trio, Nek6, Lrp8, Btla, Cox7b, Hmgcr, Hspa5, Cyp51, Hsph1, Hspe1, Ccn3, Ddx1, Tex264, Ier3,
Tmem120b, Gm29617, Bin1, Dtnbp1, Nfatc2, Nsdhl, Scly, Idi1, Dnaja2, Spcs2, Ube2a, Slc39a7, Bri3bp, Pno1, Cltb, Pde7a, Mvk, Chchd4, Eif3j2, Pdia6, Pcgf6, Odc1, Nqo1, Dcaf1, Gabbr1,
Denr, Xpr1, Psmc5, Eif4a1, Eif2s3y, Slc25a33, Pmvk, Abcf2, Nopchap1, Spryd7, Gm10167, Tcp11l1, Gfm1, Tcf7l2, Ehbp1, Ccz1, Cops5, Smyd2, Fdft1, B4galt7, Traf4, Slc7a6, Acat2, Pfkm, Snx24,
Gemin5, Lap3, Cish, Sumf2, Prpf31, Mpzl1, Mrpl39, Egfl7, Utp4, Rars1, Dynll1, Piezo1, Slc25a1, Prdx1, Pim1, Dnajb11, Plk3, Cmah, Nme1, Slc3a2, Msmo1, Dhcr24, Osm, Frmd6, Eif5b,
Tbc1d22b, Chpf2, Xbp1, Gclm, Coro2a, Insig1, Mdn1, Slc7a5, Ldha, Msi2, Atp5if1, Bax, Slc35g1, Uty, Farsb, Srebf2, Erc1, Hsp90b1, Chordc1, Gmppb, Usp14, Endog, Rara, Spint1, Pdia4,
Txnl4a, Selenow, Gas2l1, Bzw2, Slc12a7, B3gnt3, Hars1, Selenos, Mst1, Gimap9, Rrn3, Rps15a-ps8, Eif2b5, Thyn1, Por, Gvin5, Ahctf1, Hdlbp, Psmd7, Hspa8, Usp17ld, Hyou1, Creld2, Dyrk3, Pals2
